# CPC006 DV90 6H-mln2238-10.0

Organism: Homo sapiens
Source: Enrichr library LINCS L1000 Chem Pert
Set type: genes differentially expressed after treatment with a drug or compound
Resource: https://clue.io/

Up-regulated or higher (85):
- AAK1 (AP2 associated kinase 1)
- ACSF2 (acyl-CoA synthetase family member 2)
- ADH5 (alcohol dehydrogenase 5 (class III), chi polypeptide)
- ALDH1A2 (aldehyde dehydrogenase 1 family member A2)
- AMZ2 (archaelysin family metallopeptidase 2)
- ANXA2P1 (annexin A2 pseudogene 1)
- ANXA2P2 (annexin A2 pseudogene 2)
- AP1M2 (adaptor related protein complex 1 subunit mu 2)
- ARL2BP (ARF like GTPase 2 binding protein)
- ARL4C (ARF like GTPase 4C)
- ARPC2 (actin related protein 2/3 complex subunit 2)
- ASCC1 (activating signal cointegrator 1 complex subunit 1)
- ASPN (asporin)
- ATG9A (autophagy related 9A)
- ATN1 (atrophin 1)
- BATF (basic leucine zipper ATF-like transcription factor)
- BCL10 (BCL10 immune signaling adaptor)
- BSPRY (B-box and SPRY domain containing)
- C5 (complement C5)
- CALM1 (calmodulin 1)
- CAPN10 (calpain 10)
- CCDC144A (coiled-coil domain containing 144A)
- CCR9 (C-C motif chemokine receptor 9)
- CD55 (CD55 molecule (Cromer blood group))
- CDHR1 (cadherin related family member 1)
- CENPC (centromere protein C)
- CEP72 (centrosomal protein 72)
- CMAS (cytidine monophosphate N-acetylneuraminic acid synthetase)
- CNTN1 (contactin 1)
- CREB3L1 (cAMP responsive element binding protein 3 like 1)
- CSHL1 (chorionic somatomammotropin hormone like 1)
- CXCL11 (C-X-C motif chemokine ligand 11)
- DCAF10 (DDB1 and CUL4 associated factor 10)
- DICER1 (dicer 1, ribonuclease III)
- DNAJB4 (DnaJ heat shock protein family (Hsp40) member B4)
- DNTTIP2 (deoxynucleotidyltransferase terminal interacting protein 2)
- DSG2 (desmoglein 2)
- DVL1 (dishevelled segment polarity protein 1)
- EML3 (EMAP like 3)
- EPHA3 (EPH receptor A3)
- ERGIC3 (ERGIC and golgi 3)
- ERLIN1 (ER lipid raft associated 1)
- FCGR2A (Fc gamma receptor IIa)
- FN1 (fibronectin 1)
- FNBP1 (formin binding protein 1)
- GOLGA2 (golgin A2)
- HCN2 (hyperpolarization activated cyclic nucleotide gated potassium and sodium channel 2)
- HSP90B1 (heat shock protein 90 beta family member 1)
- HSPH1 (heat shock protein family H (Hsp110) member 1)
- HTR3A (5-hydroxytryptamine receptor 3A)
- IFI44L (interferon induced protein 44 like)
- IMPG1 (interphotoreceptor matrix proteoglycan 1)
- INHBE (inhibin subunit beta E)
- ITGA2 (integrin subunit alpha 2)
- KATNA1 (katanin catalytic subunit A1)
- LAMB4 (laminin subunit beta 4)
- LOC100505960
- LOXL1 (lysyl oxidase like 1)
- MEAK7 (MTOR associated protein MEAK7)
- MELK (maternal embryonic leucine zipper kinase)
- NPM1 (nucleophosmin 1)
- NPM3 (nucleophosmin/nucleoplasmin 3)
- NPY (neuropeptide Y)
- NR3C1 (nuclear receptor subfamily 3 group C member 1)
- NREP (neuronal regeneration related protein)
- NRXN2 (neurexin 2)
- PHGDH (phosphoglycerate dehydrogenase)
- PKP3 (plakophilin 3)
- PLEKHH3 (pleckstrin homology, MyTH4 and FERM domain containing H3)
- PLS1 (plastin 1)
- POLG2 (DNA polymerase gamma 2, accessory subunit)
- PTK2B (protein tyrosine kinase 2 beta)
- RAB11B (RAB11B, member RAS oncogene family)
- RGS9 (regulator of G protein signaling 9)
- RITA1 (RBPJ interacting and tubulin associated 1)
- SH3BP5 (SH3 domain binding protein 5)
- TAF7L (TATA-box binding protein associated factor 7 like)
- TAOK2 (TAO kinase 2)
- TBC1D1 (TBC1 domain family member 1)
- TERF2IP (TERF2 interacting protein)
- TRIM13 (tripartite motif containing 13)
- UBE3B (ubiquitin protein ligase E3B)
- XPO7 (exportin 7)
- ZNF274 (zinc finger protein 274)
- ZNF586 (zinc finger protein 586)

Down-regulated or lower (61):
NALF2, LDB3, ARL3, BCKDHB, LINC01565, RPN1, ABI2, CHIC2, PHKB, ATOX1, LAMB4, IQGAP1, ZNF79, NPEPL1, AHNAK, PMP22, MTMR8, COPB2, ZNHIT3, ARL6IP4, ZNHIT6, CD164, BZW1, ADO, ASAH1,
HLA-DRA, EXO5, ABCC8, PKLR, PCM1, DSP, NGRN, ABCC6, BBS4, P4HA2, QTGAL, PNLIPRP2, ELK4, ABCB6, BEGAIN, TMT1A, ARRB2, SQSTM1, PIK3CA, ZNHIT2, MTCL1, CD6, TBPL1, HROB, MMP1,
AUP1, ZNF783, HCG4, CAMK2B, GNL3L, INKA2, SLC26A1, AICDA, RREB1, SPAG7, OPRM1
